# IL 3

Organism: Mus musculus
Source: PTMsigDB
Category: sites that change under a treatment, curated by PhosphoSitePlus

Proteins with sites that go up (9):
- Bcl2 (B cell leukemia/lymphoma 2): S70 up; PMID 11323415, 9115213
- Shc1 (src homology 2 domain-containing transforming protein C1): Y423 up; PMID 17234735, 9083021
- Mapk3 (mitogen-activated protein kinase 3): T203 up; Y205 up; PMID 12149229, 15967790, 12660812, 10746631, 20015877, 16103085
- Stat5a (signal transducer and activator of transcription 5A): Y694 up; PMID 11290583, 15793561, 11435425, 20858858, 20508164, 21423214 and 1 more
- Mapk1 (mitogen-activated protein kinase 1): T183 up; Y185 up; PMID 16103085, 12149229, 15967790, 12660812, 10746631, 20015877
- Bad (BCL2-associated agonist of cell death): S112 up; S136 up; PMID 12954615, 16103085, 10230394, 15280015, 10521512, 8929531 and 2 more
- Jak2 (Janus kinase 2): Y1007 up; Y1008 up; PMID 15793561, 21423214, 24836440
- Akt1 (Akt serine/threonine kinase 1): S473 up; PMID 15793561, 17234735, 11435425, 18836482
- Mapk14 (mitogen-activated protein kinase 14): T180 up; PMID 12612065, 12149229
